# Chloroquine-21.95 uM in DMSO-Rat-Primary rat hepatocytes-0.67d

Organism: Rattus norvegicus
Source: Enrichr library DrugMatrix
Set type: genes differentially expressed in rat or human cells and tissues after a compound
Resource: https://ntp.niehs.nih.gov/drugmatrix/

Up-regulated or higher (306):
Armcx3, Prelid1, Sub1, Nsdhl, Trir, Chtopl1, Comtd1, Ola1, Depp1, Lamtor1, Anapc11, Hif1a, Copa, Dclre1a, Timm17a, Tprg1l, Bri3, Pelo, Rack1, Tars1, Tceal9, Hnrnpm, Anxa5, Ndrg1, Wdr12,
Wdr45, Hmgcs1, Nupr1, Ube2j2, Dync1i2, Tagln, Adm, Cdh17, Ap1ar, Fasn, Etf1, Casp7, Cp, Cstb, Mrfap1, Cxcl16, Dot1l, Slc3a2, Pacc1, Vdac2, LOC690109, Nudc, Mgmt, Vps11, Mgat4b,
Atp6v0b, Oser1, Comt, Lss, Lamtor3, Pdlim5, Yae1, Plk2, Cxcl9, Tpt1, Dcun1d5, Lamp1, Armc10, Rheb, Ran, Psph, Commd8, Rras, Prr13, Manba, Dgat2, Kti12, Tagln2, Optn, Rnps1,
Asns, Prdx1, Btf3, Npm1, Dsp, Enpep, Hnrnpk, Lgals3, Arl8a, Dennd5a, Nsun2, Zc3h15-ps3, Iah1, Kpna3, Ctsl, Yars1, Pawr, Tes, Rbpms2, Gem, Psmc4, Sod2, Fdft1, Mthfd2, Rps3a,
Rufy1, Adss2, Hip1r, Rpl23, Ciao2b, Casp4, Dio3, Lamp2, Cgn, Adora3, Trnt1, Psmb7, Psmd13, Phb2, Rsad2, Elovl1, Acsl3, Slc38a2, Btg2, Bzw1, Slc39a10, Ctsf, Pecr, Nme2, Uap1l1,
Stat3, Spns1, Pfdn2, Fads1, Bag3, Minpp1, Cd63, Tpm4, Pitpnb, Aldoc, Tuba1b, Glmp, Dusp2, Hspa8, Gstp1, Arl8b, Bhlhe40, Map2k1, Pmvk, Lars1, Rbm8a, Litaf, Actl6a, Sqle, Idi1,
Sars1, Rhoc, Tmem147, Sms, Jup, Fermt2, Tsx, Grn, Rrp7a, Usp14, Vdac3, Esam, Cacybp, Psat1, Psmd2, Hprt1, Hikeshi, Prps1, Bnip3l, Apoe, Dpp7, Gabarap, Gpnmb, Myadm, Rab21,
Mknk1, Ybx3, Hsd3b7, Ctsd, Sigmar1, Ccn2, Bag2, Itgav, Prph, Plekhb2, Wbp2, Atp6ap2, Acly, Snrpb, Pitrm1, Runx1, Canx, Sc5d, S100a10, Abhd17c, Rps5, Tmem50a, Rps6, Memo1, Tmem256,
Tpp1, Fam76a, Cnn3, Fez2, Rexo2, Sf3b2, Pgk1, Gspt1, Fkbp1a, Vegfb, Gar1, Rpl12, Ddx27, Tmem97, Myh9, Tacr1, Sdcbp, Npc2, Trim27, Rpl39, C1qbp, Aifm1, Cyb5b, Apoa5, Atp6v1f,
Rpl32, Rnf10, Rpl10, Fip1l1, Serpina3c, Cxcl1, Fbl, Snx3, Carhsp1, Cycs, Oasl, Pdcd6, Gars1, Hspb8, Laptm4b, Mat2b, Snrpd1, Sft2d2, Lbp, Rab11fip5, Stk10, Txndc12, Slc31a2, Maml3, Eif4ebp1,
Chmp5, Cd44, Ifrd1, Uba2, Vps29, Srsf5, Ccl2, Lsm14a, G0s2, Acsl4, Eef1b2, Plcg1, Banf1, Cuta, Cox5a, Mvk, Nlgn2, Skap2, Kcna2, Acta2, Ddx50, Lrrfip2, Chac1, Eif2s2, Clu,
Chordc1, Asah1, Hadhb, Hexa, Gtpbp2, Abcf1, Apoa1, Atp6v1c1, Trappc2l, Cnppd1, Slc17a5, Cyp51, Tecpr1, Msmo1, Plat, Tfrc, Ap2m1, Washc5, Pum3, Scamp4, Rnh1, Rpl6, RGD1565157, Atic, Cks2,
Atp6v1a, Cdkn1a, Clta, Slc2a1, Eif5, Pgam1

Down-regulated or lower (294):
Btbd2 Hspe1 Stt3b Alb Pnrc1 Mrpl18 Tmem205 Prdx4 Gamt Ctnnal1 Tbca Phlda3 Serpinb9 Rab29 Nap1l4 Serpina3n Hdhd5 Rps10 Cd302 Atp5po Gldc Abcb11 Vps9d1 Palm2akap2 Swi5
Spp2 Nedd8 Cpb2 Alcam Orm1 Ninj1 Cyp26b1 Agt Emc3 Pigr Fth1 Tubb5 Cyp2e1 Slc40a1 Mpst Flna Arl6ip5 Tmem223 C2 Anapc2 Usp5 Atosb Lyplal1 Apoa2 Nme3
Dpp4 Lcat Ldha Cd74 Fkbp11 Itm2c Bkgd Sult1a1 Psmc2 Rbis Cfl1 Snrpel1 Pdia5 Acadvl Copb2 Cfi Hrg Ssr2 Srrm2 Araf Rnase4 Khk Gc Rarres2 Lurap1l
Cldn3 Itih4 Popdc2 Psma4 Pon1 Psmb3 Ttn Mtarc2 Lcn2 Rhoa Rpl29 Gstt3 Pts Guk1 Lrpap1 Cyb5a Lsr Gbe1 Hmgn1 Rps8 Glul Nit1 Map3k12 Gclm Urah
Tmed7 Proc Use1 LOC120101643 Tm4sf4 Havcr1 Acaa2 Sqor Erlin1 Apoc1 Csrp1 Spcs3 Timm8a1 Msrb1 Creg1 Dohh Fabp7 Psme2 Cyp2c6 Pxmp2 Mtmr6 Tram1 Tmem176a Gstm1 Gsta3 Bsg
Selenop Gsta2 Smpd1 Irf7 Ethe1 Nfe2l2 RGD1564906 Atp5f1c Glyatl2 Pnp Rpsa C13h1orf115 Gypc Psmb9 Hadh Sdhb Creld2 Ephx1 Anp32a Kdelr1 Mrps16 Immt F10 Selenow Alad
Fabp1 Sod1 Ndufb11 Atp5mc3 Cisd3 Tgm2 Adtrp Lman1 Ppp2cb Sert1 Vtn Rps11 Cideb Cyp2f4 Map2k5 Churc1 Fbxo9 Cr1l Aldh3a2 Ppp1r3c Yipf1 Ei24 Cryab Rnls Ubqln1
Aox1 Upb1 Hao2 Nr0b2 Slc4a4 Ndufa5 Psma5 Pyroxd2 Emc10 Akr1a1 Adi1 Pdlim1 Rbp1 Plbd2 Pcbp1 Eci3 Slc48a1 Ccdc47 Slc22a18 Gda Rpl10a C18h18orf32 Akr1c14 Alg5 Tst
Jagn1 Selenof Acads Srxn1 Itih3 Calm3 Pdia3 Wfdc2 Zfp36l1 Rtl8a Fam162a Arap1 Rps20 Akr7a3 Hmox1 Naxe Ugp2 Pah Ttc19 Mrpl16 Arf4 Sh3bgr Urod Pgap6 Nipsnap3a
Mif Haao Ccl6 Agrn Hs1bp3 Ppa1 Cyp2c22 Cnp Ugdh LOC100125365 Hp Baat Retsat Cyp4f6 Isyna1 Cxxc5 Ubl3 Pkdcc Stard10 Pnrc2 HSD3B Tmed9 Zeb1 Sptbn1 Ptgr1
Sdf2l1 Gclc Mrps12 Ahcy Btbd1 Ca3 Cyp1a2 Snw1 Dnpep Cdo1 Dhrs1 Pck1 Apcs Tubb4b Stmp1 Avpr1a Tmem134 Hspa5 Cyp3a18 Mgat1 Cyp3a23-3a1 Nqo1 Tcea3 Pttg1ip Ugt2b15
Psma6 Mpnd Acadl Smad5 Mal2 Mxd4 Atp5mc2 A2m Pgrmc1 Reep6 Acta1 Nrep LOC100910973 Ndufb10 Serpina10 Selenbp1 Esd Calm2
